# PPARGC1A

Organism: Homo sapiens
Source: Harmonizome dataset CM4AI KOLF21J CRISPRi Gene Perturbation Atlas
Set type: gene perturbation
Association: gene-gene perturbation associations by differential expression of gene A following perturbation of gene B
Measurement: gene expression by RNA-seq

peroxisome proliferator-activated receptor gamma, coactivator 1 alpha. The protein encoded by this gene is a transcriptional coactivator that regulates the genes involved in energy metabolism. This protein interacts with PPARgamma, which permits the interaction of this protein with multiple transcription factors. This protein can interact with, and regulate the activities of, cAMP response element binding protein (CREB) and nuclear respiratory factors (NRFs). It provides a direct link between external physiological stimuli and the regulation of mitochondrial biogenesis, and is a major factor that regulates muscle fiber type determination. This protein may be also involved in controlling blood pressure, regulating cellular cholesterol homoeostasis, and the development of obesity. [provided by RefSeq, Jul 2008] (NCBI Entrez Gene Database, 10891)

Increased expression (204):
NAPSA, GJA10, CCL5, WT1, UCN2, SLC30A2, GRIA2, ORAI2, GPR25, SIRPB2, TM4SF20, TNFRSF13B, NKAPL, CTRC, ADGRE1, NANOS3, TXNDC8, GLYAT, PNMA5, FAM221B, NCKAP1L, ZNF556, CRYAA, PCDHGA12, METTL21C,
FAM81B, ALDH1A1, CD34, VPREB3, APOA5, ATP1A4, LONRF3, TMEM217, UBA7, SMIM9, KCNE2, CD68, IVL, DPPA3, TCP11, IRX1, SRMS, ERLN, C20orf202, SLC2A3, IQCF3, IFIT1B, OR1C1, ASB9, SPATA25,
GCSAM, STMN4, SCEL, MINDY4B, CHCT1, CFAP97D1, DIPK1C, MSANTD5, DERPC, OTOS, ST6GALNAC2, IMPG1, KL, ANKRA2, SLC45A2, NHLRC1, TMEM236, ULBP1, OR9H1, PTPRH, OAS2, PVRIG, CREB3L3, LSP1, SLC22A8,
ACE2, ABCB11, PNPLA1, IL1R1, CLDN22, S100B, INSRR, CYP26C1, ADAM7, SAMD7, ENDOU, A3GALT2, ALAS2, CCDC9, SCGB1A1, TBX1, TSPAN32, OCM, OR13A1, IHH, ITGB3, SLC4A1, FNDC8, MYF6, SCML4,
SLC6A17, NPHS2, PPP1R14D, EBLN1, HOPX, LCNL1, THBD, ANKRD20A1, LENEP, CHRNA1, DNAJB13, AKR1B15, OR14J1, LGALS9C, OR56B4, SERPINB2, IL27, GRAP2, ANGPTL3, IL19, LRRC31, LRRN4, ATP6V0D2, C4BPA, PSMA8,
PATE2, ZNF648, SUN3, CA5A, HIGD2B, IL10RA, MAGEC3, CACNG3, MOS, MB, TSPAN16, GALNT5, CD79B, PDLIM2, NBEAL1, ZNF211, ARHGAP19, NCAPD2, SAP30, SRPK2, DUSP16, CWC25, ZC3H13, SNN, PRPF40B,
CHP1, ANKRD36, HMGCS1, THAP5, NOL4, CTSF, NT5C1B, HS3ST3B1, QSER1, TLCD1, ERVV-2, UBXN1, CFAP251, HTATSF1, GSAP, RAB37, CDT1, PHLDA2, SBF1, TXLNA, POLE2, HAPLN4, ENOSF1, ZDHHC11, TFPI,
DHRS11, LUC7L, ZNF213, WDR70, LRAT, DNAH11, C9orf40, C1orf21, LAMP2, NPTXR, MAK, PIGBOS1, NOM1, ADGRD1, KIF12, ACSS1, MKI67, OPRK1, EGFLAM, TAF5, IMP3, PLEKHB2, PNKP, PGM2L1, SCGB2B2,
LOC124902694, SCRG1, PTGER3, ZSCAN5A

Decreased expression (114):
- APP-DT (APP divergent transcript)
- PDGFA (platelet derived growth factor subunit A)
- FRMPD2 (FERM and PDZ domain containing 2)
- IQCH (IQ motif containing H)
- C2orf80 (chromosome 2 open reading frame 80)
- FBXO27 (F-box protein 27)
- HLA-G (major histocompatibility complex, class I, G)
- RAG1 (recombination activating 1)
- ANKEF1 (ankyrin repeat and EF-hand domain containing 1)
- ARL9 (ARF like GTPase 9)
- TSFM (Ts translation elongation factor, mitochondrial)
- ZNF273 (zinc finger protein 273)
- PIWIL1 (piwi like RNA-mediated gene silencing 1)
- PIKFYVE (phosphoinositide kinase, FYVE-type zinc finger containing)
- IL18R1 (interleukin 18 receptor 1)
- PODN (podocan)
- EBI3 (Epstein-Barr virus induced 3)
- SGK2 (serum/glucocorticoid regulated kinase 2)
- POPDC2 (popeye domain cAMP effector 2)
- WDR93 (WD repeat domain 93)
- CLCNKB (chloride voltage-gated channel Kb)
- LOC124906010 (uncharacterized LOC124906010)
- WBP2NL (WBP2 N-terminal like)
- SPINK14 (serine peptidase inhibitor Kazal type 14 (putative))
- COL15A1 (collagen type XV alpha 1 chain)
- GAPDHS (glyceraldehyde-3-phosphate dehydrogenase, spermatogenic)
- CCR6 (C-C motif chemokine receptor 6)
- DMP1 (dentin matrix acidic phosphoprotein 1)
- IL4I1 (interleukin 4 induced 1)
- INHBA (inhibin subunit beta A)
- ROBO4 (roundabout guidance receptor 4)
- SLC2A7 (solute carrier family 2 member 7)
- PEAR1 (platelet endothelial aggregation receptor 1)
- KRT86 (keratin 86)
- FAM131C (family with sequence similarity 131 member C)
- TTLL2 (tubulin tyrosine ligase like 2)
- SPINK6 (serine peptidase inhibitor Kazal type 6)
- GOLGA6C (golgin A6 family member C)
- SLCO2B1 (solute carrier organic anion transporter family member 2B1)
- DHH (desert hedgehog signaling molecule)
- GPR83 (G protein-coupled receptor 83)
- F2RL2 (coagulation factor II thrombin receptor like 2)
- IL1A (interleukin 1 alpha)
- PAGE4 (PAGE family member 4)
- CLEC4D (C-type lectin domain family 4 member D)
- CTXN2 (cortexin 2)
- CDH17 (cadherin 17)
- GBX1 (gastrulation brain homeobox 1)
- KISS1 (KiSS-1 metastasis suppressor)
- NPFFR1 (neuropeptide FF receptor 1)
- CCL27 (C-C motif chemokine ligand 27)
- ZNF835 (zinc finger protein 835)
- DPEP3 (dipeptidase 3)
- CSMD1 (CUB and Sushi multiple domains 1)
- MTX2 (metaxin 2)
- DACT3 (dishevelled binding antagonist of beta catenin 3)
- NR1D1 (nuclear receptor subfamily 1 group D member 1)
- EXOSC3 (exosome component 3)
- RUNDC3A (RUN domain containing 3A)
- PI4KA (phosphatidylinositol 4-kinase alpha)
- INAVA (innate immunity activator)
- TNFAIP8 (TNF alpha induced protein 8)
- MTFMT (mitochondrial methionyl-tRNA formyltransferase)
- BCL6B (BCL6B transcription repressor)
- DCK (deoxycytidine kinase)
- DCP2 (decapping mRNA 2)
- CENPK (centromere protein K)
- CPEB1 (cytoplasmic polyadenylation element binding protein 1)
- ATP6V1B2 (ATPase H+ transporting V1 subunit B2)
- KIAA2013 (KIAA2013)
- VPS54 (VPS54 subunit of GARP complex)
- PI15 (peptidase inhibitor 15)
- HCLS1 (hematopoietic cell-specific Lyn substrate 1)
- NUDT4 (nudix hydrolase 4)
- ZSCAN26 (zinc finger and SCAN domain containing 26)
- DHX30 (DExH-box helicase 30)
- GTPBP3 (GTP binding protein 3, mitochondrial)
- ZGPAT (zinc finger CCCH-type and G-patch domain containing)
- ADD2 (adducin 2)
- MKS1 (MKS transition zone complex subunit 1)
- SLC38A10 (solute carrier family 38 member 10)
- SERPINB9 (serpin family B member 9)
- KCTD16 (potassium channel tetramerization domain containing 16)
- BKGD (beta-keto-L-gulonate decarboxylase)
- PGGT1B (protein geranylgeranyltransferase type I subunit beta)
- COPG2 (coat protein complex I subunit gamma 2)
- VSTM2A (V-set and transmembrane domain containing 2A)
- STBD1 (starch binding domain 1)
- PTGR3 (prostaglandin reductase 3)
- IQGAP3 (IQ motif containing GTPase activating protein 3)
- LOC730098 (uncharacterized LOC730098)
- DNMBP (dynamin binding protein)
- DAB1 (DAB adaptor protein 1)
- FAAH2 (fatty acid amide hydrolase 2)
- TMUB2 (transmembrane and ubiquitin like domain containing 2)
- ZGRF1 (zinc finger GRF-type containing 1)
- UBE2L6 (ubiquitin conjugating enzyme E2 L6)
- MARK3 (microtubule affinity regulating kinase 3)
- HDAC8 (histone deacetylase 8)
- LRFN1 (leucine rich repeat and fibronectin type III domain containing 1)
- RABGAP1 (RAB GTPase activating protein 1)
- SPATS2L (spermatogenesis associated serine rich 2 like)
- FUZ (fuzzy planar cell polarity protein)
- SMG7 (SMG7 nonsense mediated mRNA decay factor)
- CATSPERG (catsper channel auxiliary subunit gamma)
- ZNF280D (zinc finger protein 280D)
- MRPS23 (mitochondrial ribosomal protein S23)
- CPNE3 (copine 3)
- CTTNBP2NL (CTTNBP2 N-terminal like)
- RAD51B (RAD51 paralog B)
- ABCB1 (ATP binding cassette subfamily B member 1)
- MAPK1 (mitogen-activated protein kinase 1)
- FAM217B (family with sequence similarity 217 member B)
- LY6E (lymphocyte antigen 6 family member E)
